Organism: Homo sapiens
Source: Harmonizome dataset NIBR DRUG-seq U2OS MoA Box Gene Expression Profiles
Set type: drug perturbation
Association: gene-drug perturbation associations by differential expression of gene following drug perturbation
Measurement: gene expression by RNA-seq

Increased expression (8):
TIMM8B RPS18 RPLP2 MYL2 LSM7 ATP5ME RPL18A MYL6

Decreased expression (5):
PREPL, BRI3BP, HMGN4, NADK2, PER3

Gene set: BA-46-YF32_0.01uM
Dose=0.01uM, 2,3,4,5-Tetrahydro-7-methoxy-4-methyl-1,4-benzothiazepine, Drugs Acting on Ryanodine Receptor (RyR) Channels;Ryanodine receptor modulator;RyR1/FKBP12 Complex Stabilzer targeting RYR1, RYR2 (Novartis, 24763624)
Link: https://pubchem.ncbi.nlm.nih.gov/compound/24763624
